Organism: Homo sapiens
Source: Enrichr library LINCS L1000 Chem Pert
Set type: genes differentially expressed after treatment with a drug or compound
Resource: https://clue.io/

Up-regulated or higher (157):
CFH, TAF4, ATF1, CNTN1, CAPN10, ARHGEF3, NSUN6, HNRNPH3, ATXN2L, COX16, LAMA2, CAT, SNCA, ADH5, DBP, TRAPPC3, CPD, ATP1A1, CDHR1, UGCG, CALM3, CEP83, EPOR, ALDH3A1, CTBP1,
TKFC, PLXDC1, SERPINB13, COPS8, PRKAG2, ERLIN1, ZNF512B, HNRNPAB, ATP2C1, CRYGB, DDB1, PRDM16, FSCN1, ARID5B, IKBKE, HSD17B11, ABCA5, TBXA2R, DNMT3L, ADCYAP1, KCNJ5, HIGD2A, CASP10, NOTCH1, ATXN10,
CCDC144A, C5, RENBP, EPB41L3, EHD1, CASP1, YIF1B, ING1, ACSF2, OR2B2, CDH3, HCG4, ATG10, EIF1AX, FTSJ1, KCNJ3, MNAT1, CORIN, TRIM13, ARHGAP19, PHKB, CEP76, CLN8, HIGD1B, BICD2,
ANP32A, CPS1-IT1, HFE, DBH, GABRA3, DPM2, ALDH18A1, CERS4, TGFB2, ATP5F1D, ATP11A, ACTG1, GRIK1, CRCP, GDI2, BCR, IL22RA1, LOXL3, CA12, EMC7, AKR1C3, INF2, NRG1, CPS1, AQP1,
GTF2H2B, ZNF132, PUDP, COPS7B, ADCY2, AGO2, REX1BD, PAX4, AKR1B1, ASRGL1, IKBKB, GYG1, JPT2, KLHL26, MAIP1, COL1A1, PTK2B, CD6, SLC27A3, BRS3, NAP1L1, COPS7A, CDC45, APOE, HLA-C,
PLCE1, RGS9, ARHGAP22, BCKDK, ARHGEF18, BCL10, SMC1A, NOS3, CDH6, AKR1C2, FOXRED2, AP2S1, RAP1GAP, CCR9, LILRA6, FZD3, HBB, CHRNB1, IGFBP1, GZMA, UBE2C, PPP1R14B, SYK, ENTREP3, CCL25,
ANKRD17, UBQLN2, DSG2, ARPC4, CLDN7, CEP72, VAV3

Down-regulated or lower (79):
- ACAA1 (acetyl-CoA acyltransferase 1)
- ACTR5 (actin related protein 5)
- ADGRB1 (adhesion G protein-coupled receptor B1)
- AMACR (alpha-methylacyl-CoA racemase)
- ANO10 (anoctamin 10)
- ARL3 (ARF like GTPase 3)
- ASGR1 (asialoglycoprotein receptor 1)
- ATP2B3 (ATPase plasma membrane Ca2+ transporting 3)
- ATRX (ATRX chromatin remodeler)
- ATXN7L1 (ataxin 7 like 1)
- B4GALT7 (beta-1,4-galactosyltransferase 7)
- BAHD1 (bromo adjacent homology domain containing 1)
- BGN (biglycan)
- BHLHE40 (basic helix-loop-helix family member e40)
- BNIP3L (BCL2 interacting protein 3 like)
- C14orf93 (chromosome 14 open reading frame 93)
- C2 (complement C2)
- CCL18 (C-C motif chemokine ligand 18)
- CD80 (CD80 molecule)
- CDK5RAP3 (CDK5 regulatory subunit associated protein 3)
- CHN2 (chimerin 2)
- CNOT4 (CCR4-NOT transcription complex subunit 4)
- COPB2 (coat protein complex I subunit beta 2)
- CRB1 (crumbs cell polarity complex component 1)
- DCAF6 (DDB1 and CUL4 associated factor 6)
- DCLK2 (doublecortin like kinase 2)
- DDX3X (DEAD-box helicase 3 X-linked)
- DNAH6 (dynein axonemal heavy chain 6)
- DNMBP (dynamin binding protein)
- EGFR (epidermal growth factor receptor)
- EIF2B1 (eukaryotic translation initiation factor 2B subunit alpha)
- ELAVL4 (ELAV like RNA binding protein 4)
- EML3 (EMAP like 3)
- EPHB1 (EPH receptor B1)
- FOXG1 (forkhead box G1)
- G6PC2 (glucose-6-phosphatase catalytic subunit 2)
- GABRR2 (gamma-aminobutyric acid type A receptor subunit rho2)
- GFI1B (growth factor independent 1B transcriptional repressor)
- GFPT1 (glutamine--fructose-6-phosphate transaminase 1)
- GNA14 (G protein subunit alpha 14)
- GNPAT (glyceronephosphate O-acyltransferase)
- HNRNPH2 (heterogeneous nuclear ribonucleoprotein H2)
- HOMER2 (homer scaffold protein 2)
- HPCAL4 (hippocalcin like 4)
- HUS1 (HUS1 checkpoint clamp component)
- IL16 (interleukin 16)
- ITM2B (integral membrane protein 2B)
- KIF18B (kinesin family member 18B)
- KNG1 (kininogen 1)
- KRT31 (keratin 31)
- LHX2 (LIM homeobox 2)
- LINC01565 (long independently transcribed non-coding RNA 1565)
- LPGAT1 (lysophosphatidylglycerol acyltransferase 1)
- LYRM1 (LYR motif containing 1)
- MAPKAPK2 (MAPK activated protein kinase 2)
- NGRN (neugrin, neurite outgrowth associated)
- NNT (nicotinamide nucleotide transhydrogenase)
- NPR2 (natriuretic peptide receptor 2)
- NPRL2 (NPR2 like, GATOR1 complex subunit)
- NRSN2 (neurensin 2)
- NRTN (neurturin)
- NUS1P3 (NUS1 pseudogene 3)
- OXCT1 (3-oxoacid CoA-transferase 1)
- PGRMC1 (progesterone receptor membrane component 1)
- PHGDH (phosphoglycerate dehydrogenase)
- PLA2G15 (phospholipase A2 group XV)
- PLCB3 (phospholipase C beta 3)
- PYY (peptide YY)
- RECK (reversion inducing cysteine rich protein with kazal motifs)
- RETREG2 (reticulophagy regulator family member 2)
- SEC61A2 (SEC61 translocon subunit alpha 2)
- SLC75A1 (solute carrier family 75 member 1)
- SNTB2 (syntrophin beta 2)
- SPAG7 (sperm associated antigen 7)
- STAT5B (signal transducer and activator of transcription 5B)
- TLE1 (TLE family member 1, transcriptional corepressor)
- TP53BP1 (tumor protein p53 binding protein 1)
- VIPAS39 (VPS33B interacting protein, apical-basolateral polarity regulator, spe-39 homolog)
- ZNF83 (zinc finger protein 83)

Set: CPC006 PC3 6H-niclosamide-10.0
